# Persistent Transient Β-Cell Shared GSE159984 2

Organism: Homo sapiens
Source: Enrichr library RNAseq Automatic GEO Signatures Human
Set type: genes differentially expressed between conditions of a GEO RNA-seq study

Up-regulated or higher (250):
ABCA5, ABCC9, ABHD13, AEBP2, AFF1, APPBP2, ARG2, ARHGAP15, ARL1, ARL5A, ARMC1, ARMCX3, ARPP19, ARRDC4, ARSK, ASAH2B, ASNS, ATP6AP2, ATRX, AZI2, B4GALT6, BAG2, BTG3, C18orf32, C1GALT1P1,
C5orf15, C5orf24, C6orf58, CAAP1, CAND1, CCDC126, CCDC88A, CCL11, CCN6, CCPG1, CDC27, CDC50A, CDKN1C, CEP63, CEP83, CGGBP1, CIT, CLN5, CLVS2, CMTM6, COG6, COL6A6, COPB2, COX7A2P1, CREBZF,
CREM, CSNK1G3, CTD-3105H18.4, DLAT, DNAJB14, EDIL3, ELK4, EMC2, ENOPH1, ENPP4, EPRS1, ERFE, ERLEC1, FABP4, FAM124B, FAM171B, FAM174A, FAM3C, FAM8A1, FBXL5, FBXW11, FGF23, FKBP14, FNDC3A, FZD3,
GCFC2, GFRA1, GOLGA4, GOLM2, GOPC, GPR180, GRHL1, GUCY1B1, HAPSTR1, HECTD2, HOOK1, HPRT1, HSD17B13, IER3IP1, INHBE, ITM2B, KDELR2, KIAA0408, KIF21A, KIF3A, LCORL, LIG4, LIN7C, LLNLF-191C12.1, LMBRD1,
LRCH2, LRP12, LRRN3, LSAMP, MBD4, MBNL1, MDFIC, MEGF9, METTL4, MICU2, MICU3, MMD, MON2, MRPL3, MRPL50, MSI2, MYEF2, N4BP2L2, NAP1L5, NAPB, NDST3, NDUFA5, NEK4, NFATC2, NHLRC2,
NKIRAS1, NMUR2, NPIPA5, NUAK1, NUCB2, OCIAD1, ODF2L, OR7E12P, ORMDL1, OXR1, P2RY1, PCDHA8, PDCL, PDE12, PDS5B, PGBD3, PI4K2B, PIAS1, PKD2, PLCL2, PLPP5, PPM1A, PRELID3B, PRKAR1A, PRXL2C,
PTCHD1, PTEN, PTGER3, PTPN11, PWWP2A, PYROXD1, RAB30, RANBP3L, RBM26, RCN1, RDH11, RFK, RGS16, RGS7, RLIG1, RNF152, RNFT1, RP11-326A19.5, RP3-403A15.5, RPRD1A, RPS6KA6, RRM2B, RWDD1, SAR1B, SARAF,
SCAMP1, SCFD1, SCOC, SEC22B, SEC62, SEMA3E, SEPTIN11, SERTAD4, SFT2D2, SGCB, SGIP1, SHLD2, SLC17A5, SLC18A1, SLC25A24, SLC25A46, SLC30A5, SLC33A1, SLC35G2, SLC39A6, SLC8A3, SLCO5A1, SMARCAD1, SMIM11B, SNHG33,
SNX13, SPARCL1, SPICE1, SRPK2, SSR1, ST3GAL6, STAM2, SUN3, TAS2R14, THRB, TIAL1, TMEM135, TMEM167A, TMEM200A, TMEM263, TMEM267, TMEM268, TMEM65, TMEM67, TMTC3, TMX1, TRIM59, TSPAN12, TTLL7, TUBE1,
TUT4, UBA5, UBE2W, UBQLN2, UBXN4, UCHL5, UGGT2, USO1, USP47, VAMP4, WHAMMP2, XBP1, YIPF6, YWHAQ, ZBTB33, ZC3H11A, ZDHHC17, ZDHHC21, ZFP37, ZHX1, ZNF12, ZNF189, ZNF37A, ZNF527, ZNF638

Down-regulated or lower (250):
AAMP, ABCC11, AC012314.1, AC012314.2, AC012314.3, AC012314.4, AC012314.5, AC012314.6, AC017081.1, AC017081.3, AC109486.1, AGRN, AGTRAP, AL136097.1, ANAPC11, ANKRD2, ANKS6, ATP5ME, ATP5MF, BACC1, BANF1, BCL2L12, BLOC1S1, BMP4, BORCS8-MEF2B,
C19orf25, C19orf53, CBLN3, CCDC57, CCHCR1, CDC37, CFL1, CHCHD5, CKLF, CLDN9, CNPPD1, COPE, COX4I1, COX6A1, CPLANE2, CREB3L4, CSK, CTC-281F24.5, CTD-2207O23.12, CTXN1, CYP2B7P, CYSTM1, DCST2, DCTPP1, DKKL1,
DRAP1, DYNLRB1, EFNB1, ELOB, ELOF1, ETHE1, EXOSC5, FAM174C, FBL, FLAD1, FLNA, GCSHP5, GET3, GLIS2, GNB2, GPAT2, GPC1, GPRC5C, GRN, GTPBP6, GUK1, HIGD2A, HLA-C, HMGA1P1, IDH3B,
INAFM1, IQSEC2, IRAK1, ITPA, KCNIP3, KCNN4, KLF16, KLF2P2, KLHL2P1, KRT8P33, KXD1, LAMTOR4, LRCH4, LRMDA, LSM4, LSM7, LSR, MAP2K2, MARCKSL1, MAZ, MCM5, MCRIP1, MICOS13, MIGA2, MISFA,
MN1, MRPS12, MRPS21, MYH9, NAA60, NANOS3, NDUFA2, NDUFA3, NDUFC2-KCTD14, NELFB, NR1I2, NSUN5, NUBP2, NUDT1, OR7E154P, OTUB1, PCGF2, PCNX3, PEX11G, PEX16, PGD, PKN1, PLA2G4F, PLEKHA4, POLR2E,
POLR2G, POLR2J, POMK, PPP1CA, PPP1R12C, PPP1R13B, PPP1R7, PPP2R1A, PRICKLE4, PRKCSH, PRR13, PSMB6, PTPRU, RAB11B, RAB5C, RASA4DP, RBX1, RHOC, RILP, RNF220, RNF26, RNF31, RNH1, ROMO1, RP11-274B21.2,
RP11-274B21.4, RP11-314N13.10, RP11-343C2.11, RP11-404P21.8, RP11-449H3.3, RP11-507K12.1, RP11-540D14.8, RP11-702H23.2, RP11-77K12.5, RP11-81A22.5, RPL12P28, RPL13A, RPL18, RPL18A, RPL21P75, RPL23AP42, RPL27, RPL28, RPL29, RPL31, RPL32, RPL35, RPL36, RPL37, RPL37A,
RPL41, RPL7P60, RPLP1, RPP21, RPP25L, RPS10, RPS11, RPS15, RPS17, RPS19, RPS21, RPS28, RPS28P7, RPS29, RPS5, RPS8, RPS9, RPTOR, S100A1, S100A16, S100A6, SCAF1, SCGB1D2, SDR39U1, SH3BGRL3,
SH3BP1, SIRT6, SLC10A3, SLC29A3, SLC5A2, SLC66A2, SLIRP, SNRPD2, SPATA32, SPSB3, SSNA1, STRN4, SUN2, SVIL2P, SYT6, TADA3, TCEA2, TFPT, TIMM13, TIMM17B, TIMM8B, TMA7, TMEM250, TMEM258, TMSB10,
TRH, TRIM54, TRIOBP, TSPAN4, TTC7A, TXN2, UBA52, UBL5, UBL7, ULBP3, UPF3AP2, UQCR10, URM1, UROD, UXT, WASHC1, WBP1, WFIKKN2, WNT7B, XRCC3, ZBTB45P1, ZC3H4, ZMAT5, ZNF646, ZNF768

Study: GSE159984
